# ctnnb1 19652203 myeloma lof human gpl570 gds3578 (part 3 of 3)

Organism: Homo sapiens
Source: Enrichr library TF-LOF Expression from GEO
Set type: genes differentially expressed after knockdown, knockout, mutation or overexpression of the named gene
Resource: http://www.ncbi.nlm.nih.gov/geo/

Up-regulated or higher, continued:
BC032024, CTAGE9, TAF9B, 238588_AT, CASQ2, NFIB, MAN1B1-DT, CCDC169, FIRRM, PIK3CA, SLC12A4, AGR2, 217244_AT, 241520_X_AT, GPAT2, PAIP1, MCUB, ULBP2, TNFSF4, CACNG1, GLTPD2, PSD4, EEF1G, CIT, LOC646268,
AA605145, LOC728868, SLC35B3, RABEP2, DAPP1, AK026967, AW449577, SETD3, TMEFF1, TMEM132E, HSD17B12, ADORA3, PRMT1, KREMEN1, AA922213, THBS4, ISCU, 242311_X_AT, OAZ1, AI475680, PLXNB2, ARFGAP3, NENF, FTSJ3, TRUB2,
IDNK, ARMC8, MYCN, RPS16, SOSTDC1, AW236797, SNRPF, NPIPB5, AI806583, HECTD1, BF508839, TMEM170B, ARHGDIB, KCNJ8, ADCY6, AK025206, ZNF826P, GNG13, 216583_X_AT, CGRRF1, RPL13A, DENND6B, AF125104, ZRANB2, ZNF511,
CACNG5, NR1D2, PDCL3P4, SPSB4, BG403361, BLVRB, MCAT, DNAJC7, HSPA4L, SENP7, TK1, MFSD11, RIF1, FER, ARL6IP5, POLR1A, ZDHHC16, OARD1, BBS9, CEACAM21, AK025352, CEL, IGHD, HMG20A, ATP2A2,
SLC39A5, RAB22A, FLJ45445, AW207863, NXPH2, FLG2, CASC2, CYP51A1, TERF1, API5, FBXL8, PPIL3, MTPAP, NCAPD3, STEAP1, NME4, BLOC1S1, H3C4, MRPS15, AI559696, BF589421, UBE3A, COIL, EXOSC2, BE880892,
FGFR1, AA521136, MATR3, CDC50A, BC015604, MCM10, LINC00662, WDR90, ATG16L2, AA131862, TNK2, BC039549, MTNAP1, XAF1, AK026032, AI684439, TDO2, BF347758, MAT2A, LOC100130429, POLR1B, BAHD1, ROCK1, SLC30A4, LRCH4,
FGF4, KIAA1217, UNC50, NDUFB9, ETFRF1, FBRSL1, NUP188, LOC100505497, HHAT, SCAF4, VWA5A, DBT, DLL4, CD6, AL133569, IQCK, ZBED11, AK023918, SPG7, ZBTB20, GSS, CDH8, EFHD2, FARP1, INIP,
240991_AT, PIAS1, BKGD, 238863_X_AT, NTAQ1, TPGS1, SLC2A12, TEX19, WARS1, CLNS1A, C2orf76, SERP1, ZC3H11A, AA742279, KIAA0319L, MMP2, ADAM17, AI919519, AI973041, AP1S2, ZNF883, BE219380, LILRB1, NAA60, AF090910,
MRC2, CCL4, TST, COQ2, ANGEL2, SYCP3, INTS12, MTURN, AI357639, OXTR, SNRPN, THRAP3, SMS, SGCB, AFF2, MROH8, NUB1, XRCC5, LOC100506831, AY037163, RPLP1, AU147620, RAC2, NDUFA11, ANXA2P3,
CCDC68, ANXA5, LINC00410, MSN, FAM135A, R20640, NEK4, AI802768, PDSS2, CDC25B, ASB5, JMJD1C, THOC7, HLA-F, GSTP1, ATP2B2, ITPR1, AI912194, ZNF311, RBM26, TSHZ1, SHISA5, AHCY, GBP1, MEG3,
DUSP1, RAB11FIP1, SART3, AA905214, CCHCR1, PALM2AKAP2, DNAH11, ADAMTS14, PABIR1, FAM221A, UCP2, THAP2, GDPD1, BC038557, MYH15, UBALD2, EEF1E1, SYCE3, CDK17, RBBP6, GTPBP4, HMGB3, VPS54, BF435861, ZZZ3,
HRG, SEPTIN6, HMGB1, RIMKLA, ZDHHC2, WWC3, MAFB, SRPRB, EML3, VDAC3, FAM107B, DDR1-DT, POU6F2, FAM171B, RHOG, TMEM38B, BF642798, UTP14A, CPEB4, PDLIM1, TCHP, MRPL22, URM1, PRPF3, ZNF93,
PDPK1, HIVEP3, 236099_AT, KCNAB1, SP140, IGHA2, SAMD10, AI793243, CD99P1, ERICH1, EFR3A, CAPN15, UTP15, CARMN, AW183782, GALNT10, C1orf50, CSTF1, FOXP2, ZMAT1, EBP, H2BC12, 242016_AT, AF086387, EIF2A,
CTNNB1, CASTOR1, SLC9D1, PSMD11, ADARB1, AL832681, BC040184, HS3ST1, ABCB1, MINDY2, CYP2R1, AL049285, ITPKB, NACC2, SEMA4A, AL157423, MBL1P, ZNF638, SMIM13, TOR1AIP2, ORC3, C9orf85, ELAVL2, ZNF879, PCNX1,
MRPL57, EEF2, LIMCH1, ZNF573, SVIP, 234413_AT, P2RX5, TMEM259, NRAD1, 241625_AT, C5orf15, RTL8A, PUM3, BC023993, LOC100506966, SCTR, DCAF7, ATXN2L, AKNA, RMC1, BC043203, CYP2D6, MASTL, LOC283914, MEF2C,
NUDT6, NOTCH2NLA, LXN, TIPIN, RGS2, DDX17, AL833199, EIF3E, FLNA, CIMAP1A, BID, BC039113, TMEM132D-AS1, TCF20, ELP5, AI523913, NR2F2-AS1, FXN, RASSF5, NYX, TBL2, LMBRD2, AL137494, PREX2, UBAP2,
AV659648, ARHGAP42, RLIM, MAP2K7, 237199_AT, PTGER1, NUP205, GPAA1, RNF217, INPPL1, AGFG1, FUT6, CEP55, PAM, SH3PXD2B, PSMD1, 207748_AT, CAT, MGAT4C, AL050132, ZNF200, PDLIM2, TMPRSS2, HEPH, MGAT4A,
BC021746, SLC25A17, PDK1, ZNF296, CREBBP, CNOT7, MFGE8, 208082_X_AT, ZC3H14, BBC3, DERA, PHTF1, RGS14, KRTAP11-1, MYO7B, HLA-E, CAMLG, TAF1B, CHEK2, AOPEP, CHMP4C, HTRA2, PDCD11, AA417078, PPME1,
KCTD18, H06803, VPS37B, LOC100505797, AK000853, ZNF124, OSTM1, FRS2, DEAF1, H2AX, FXR1, PEX1, MTMR2, MGC39584, UBE2D3, PEX26, PLCB4, 241217_X_AT, AL137429, AW629434, AA868500, AF143866, APBB2, EIF4E2, DAD1,
EIF1AX, AREG, SPC24, UNC45B, PSAT1, SLC22A23, TMIE, CENPH, CIP2A, R49670, TRIM27, ACSS1, RBM26-AS1, ANXA1, SEH1L, IL10RB, SPANXA2-OT1, BC038193, ALKBH8, 238646_AT, PLEKHA8, TRPV6, AK000236, ATRN, ID2,
ZNF763, CBLN2, TCF3, TADA3, CAD, TRAM2, AA178980, IRAG1, UBL7, TOP3B, REG3A, PIEZO1, 236765_AT, TAX1BP3, AI267546, DESI2, MYO19, ATG7, BC034301, LINC02693, AW572853, RECQL, SLC5A2, DZIP1L, PPIA,
POC1A, AF289576, TMEM87A, UBE2Q1, LOC96610, TTC3, PAK1, PM20D2, SLC6A6, RBKS, CYP4V2, POP4, CTCFL, ARHGAP39, TSPAN31, TIMM8B, CES3, AW150991, MTRF1L, LOC100289098, SPSB3, 1565558_AT, 241993_X_AT, ZCCHC17, ITPK1,
RORA, BC038097, 228549_AT, OR1Q1, AI821136, GATAD2A, C18orf32, EIF4A1, CNBP, RAP2A, AA528070, ACTB, PAPOLG, PRKCB, CHST11, NDUFB11, PEBP4, MAP2K2, UBE2E3, SAT2, CHST7, TMEM67, PLGLA, IDS, LDB1,
AU148260, BC015861, BF437935, AI742077, EMC10, HAPSTR1, 242322_AT, LOC285000, AA227879, GTF2IRD2B, HMGN1, R06363, R39803, TMC6, LACTB2, AA608834, RDH11, BC014583, MIR124-2HG, RHAG, ZNF138, AP3B1, KCTD16, PRKCG, TOP2B,
DEF8, 242890_AT, FAM234A, POLN, FAM20A, RNASEH2B, LOC100129029, TRNT1, BF515158, DNAJC4, RALGAPB, HFE, DSC2, BC041881, AA001615, LRP11, 244753_AT, CCDC47, GLA, TFRC, NEK1, ABLIM1, AI563950, LARP1B, TMEM8B,
TSEN54, PARP1, MORC1, CENPS, DAZAP1, C3P1, UBE2D4, LOC374443, SSNA1, C20ORF66, SLC39A9, BMF, INTS6L, EVI2A, C8ORF60, IBA57, CCSAP, PARP2, ARRDC1, NRM, DNAH2, COX7C, LOC100507025, SERBP1, ZNF667,
TRIM72, MRPS18B, EMG1, H06497, DENND10, AW628735, 220452_X_AT, TP53INP1, STARD5, MEI1, PPM1A, NOS1, PLXND1, 1566266_AT, WHAMM, ZNF837, TOX2, AA668782, SREBF1, SPEF1, DIS3L, NRBP2, TMPRSS6, SLIRP, TNXB,
COMMD4, BC037796, TTLL4, VIPAS39, AI819394, KIF22, SLC35E1, AA618295, STOML2, SULT1A4, ACSF2, SUMO2, AK022363, TMEM14C, SPAG11B, 217662_X_AT, 217703_X_AT, 244842_X_AT, IGHV3-48, FBP1, DNAJC19, AK022893, AI915827, GTF3A, FANCD2,
KRABD4, TMEM120B, PRPF40A, LIMS1, 217135_X_AT, AI401105, DRAM2, AI433468, SOS1, RBM15, GCLM, D16905, BRMS1, FGFBP1, ARMC1, FRAS1, CRLS1, NCOA2, NPHP3, PIP4P1, PPDPF, AL713694, SH2D2A, R45298, FGD5-AS1,
GALK2, BF805425, ZNF91, PDS5B, TCAF1, NUP210, BF725688, BAG1, NSD2, SSR3, LOC100507303, ARID1B, LOC100289049, LARP4, ZDHHC12, LOC100130987, URB2, AA713522, AF103529, SLC71A2, 241865_AT, NECAB3, COPS9, AW149839, ADD2,
PMPCB, LINC00582, DDX27, TADA2B, MITD1, PLD4, RAP1GDS1, ARID4B, AW960454, ARHGAP45, 234867_AT, TNFSF9, ITGBL1, BC013931, AI653262, SLC35A3, RAD51D, 239892_AT, SFN, RNF2, TNFRSF10A, RSU1, 237218_AT, MESD, ERCC1,
TRA2A, 242398_X_AT, FHL1, SUGT1, C2CD2L, GTF3C1, MRPL21, MESP1, C1GALT1, TXN, RILPL1, AL833691, GLRX5, 231557_AT, COG6, 207730_X_AT, RHOU, AK000115, SKP1, TMEM9, GLCCI1, 237451_X_AT, CHAC2, LARP7, AA480392,
NMB, HES6, HSPB8, IRF1, TCN2, INTS9, LIG3, CRAT, METTL3, SNRPA, HPCAL1, MAPK15, TTL, BTN3A3, TXNRD1, H2AC5P, GHDC, IFRD1, NCOA3, TMEM232, APOH, 236201_AT, AKIRIN1, AW444868, LOC100132999,
230605_AT, DCAF16, BF508732, ANKRD33B, UQCR10, 223641_AT, GFRA2, SLC16A1, AF070619, WDR36, BF510545, P4HB, AI221207, NUCLEOLIN, CEP135, ZNF467, RPL36AL, DDX18, CDC42, BC036606, EIF6, VIPR1, LOC728554, AW290940, H2BC1,
UBR7, DGLUCY, LRSAM1, HIVEP1, ACD, LOC100287704, ANP32E, 234115_S_AT, SETD9, TTC23, 229066_AT, MICAL1, PP12708, SF3A2, BU177699, PTPRC, CSGALNACT2, 217329_X_AT, POLR2A, TAGLN2, DKFZP586I1420, AGPAT5, MLX, UBQLN4, ATP2C2,
BUD23, FBXL15, SEC13, AK023407, GTF2B, AI300425, LOC100507636, PACSIN1, BCOR, GRHL3, ZNRF1, SNRPG, RNASEK, RNF138, AI138766, LAMC1, TMOD1, TBX3, AL157467, EBPL, AI807197, THOC6, LENG8, CENPF, TUT7,
AW080028, LOC100506779, BMP8B, AP1M1, HOPX, SLC5A11, SSPN, BE644953, AA809449, GOT1, ZNF441, CDC45, SOX6, BCL7A, CACNB2, 239091_AT, TLR7, AI732275, LOC90834, ST7, HNRNPM, SKA3, AI911084, BC036605, GEN1,
ZPR1P1, TMPRSS15, AA404260, AA491286, LANCL2, HACD2, GGCT, OS9, CKLF, PIH2, CLP1, AW972881, GAB1, RFPL3, TCOF1, AW268719, LTAP1, TMEM70, TSTD1, MGC40069, ANKRD44, ZNF738, FIP1L1, UQCC2, PLPP5,
BUD13, LOC100134259, PHYKPL, 241570_AT, FN3KRP, CRYL1, TNFRSF14, DUXAP9, KLF13, PTPRO, TRIM16, SAXO6, ARHGAP22, LOC728769, RAD1, CSTA, COG3, SOD2, SYVN1, SCYL3, APCDD1L, ST3GAL2, PRSS12, MAGED2, NPRL2,
CDC25C, MAGI2, ARNT, RASSF8, FAM114A1, KCNIP1, ATG13, CDK6, HCLS1, PNPLA8, MTX1, LAMP5, 214202_AT, PDE1C, RND3, 229202_AT, NT5C2, KCTD19, NAPEPLD, ZMYM6, WDR31, BC019347, MGAT5, ATP5MC1, FTO,
VIT, MAGEA12, SSBP4, GLO1, 235459_AT, BCKDHB, AL162077, GPR68, ARF1, WDR47, CNTFR, BC042375, FARSB, VTA1, HYI, NBN, MRPL37, TTC4, RPL10L, PA2G4, OR51E2, ZNF333, BHLHE41, SEC63, HAVCR1P1,
MOSPD2, KIFC1, CAMK2A, AA702409, EID2B, HS6ST1, ARLN, MTF2, PTCHD3P1, RCAN2, ENAM, LDOC1, SCN2B, BC031960, GINS2, PPM1D, MRPS7, BC020926, UBAP2L, FDX1, TMED7, PHF19, INO80, NEMP1, AA702999,
CAND1, AI017540, PARP12, EIF4EBP2, AF130075, W26593, B2M, AI435399, DKFZP761C1711, FBXO9, C5orf24, TSLIG3A, STRAP, UBTF, TRAPPC4, TMEM63A, 217406_AT, EDEM3, RRAGD, SYNPO2, ARHGEF7, NDUFB10, BC028181, HAUS2, MRPL12,
PCDH1, BTF3P11, PSMD2, MED21, KNSTRN, GRSF1, CAP1, TFDP1, AI431345, RPL5, LOC728819, AGPAT1, DHX30, OPTN, AV712346, LTBP2, AU156202, BC036406, BF448693, AW300083, ADO, SKA1, 1566295_AT, AI633640, MAST2,
PON2, RADIL, BRCA2, S100G, 242749_AT, VAV3, TTI1, FITM1, AI732132, LAT2, EHBP1L1, PIK3R3, WBP2, FLVCR1, RAB8A, TDG, TAF4, NUBPL, RAB1A, AV702506, MYCT1, PSMC5, MTO1, BF061590, SH3GLB1,
MSS51, ANK1, COX20, POLRMT, BC040913, HLA-F-AS1, SNRNP200, STX8, YBX1, PCNX2, MRPL15, AA564926, UBE2J2, MAP2, AW002500, ALPK2, NXT1, BC032407, R38676, NCAPG, EXOC1, MIB1, CLEC2B, 221174_AT, RPL27,
GRPEL1, AAMDC, BE502947, BACH2, MIR1244-2, SMARCA2, OR51I1, HLA-DPA1, PCK2, ACAT2, TMEM245, MITF, AK002184, AW188280, CCDC77, AK9, EZR, TSLIG3B, SAMD1, IPO4, LYAR, GRIN2B, LYNX1, CD40, LRRFIP2,
AKAP8L, PLAA, BC004917, LMOD3, TRAF5, TMC4, NGB, TBC1D9B, RNASET2, ZNF614, THAP9-AS1, PCYOX1, LOC100507625, TMBIM4, GALR3, MARCHF5, ACYP1, SAMD8, PWAR5, PRRC2C, BC040700, ADSS2, BC032032, ITGB3BP, EPAS1,
SRSF7, DERL1, KCNH3, PSEN2, LIN54, ANP32B, ACTC1, PSMA2, DNAJC15, AI393725, LOC100506233, RRP7BP, BLOC1S4, YEATS4, LOC100506021, TROAP, ZNF589, ECE2, DYNLRB1, CASKIN1, HYOU1, CHAF1B, PFDN6, TRAIP, UCP3,
SCN4B, AVPI1, COTL1, 230918_AT, TMEM198, AW293296, ZDHHC20, H3-4, AL157462, LOC100506652, CHRM3, PTENP1, XBP1, 225640_AT, APBA3, PACRGL, OAS1, DALRD3, UBIAD1, BC015196, ZNF430, PAFAH1B2, CEP128, ALCAM, AI798680,
TNRC18, 234401_AT, AK024914, TSPAN2, MEX3D, CMTM4, FAM184A, RUMY1, AW850611, ABHD17C, BE739287, RHOH, AL117553, RASSF1, SMARCE1, AF288406, CYB561, DPP8, ATP6V1E1, AV718349, GHITM, SOX2, CUL4B, SAP25, WNT4,
TSEN15, STIL, 242024_AT, ATP5MJ, AW206953, TMEM126B, FNBP4, SLC9A6, HSPE1, BRD10, RNF114, PARVB, NOP14, YBEY, SEL1L3, GAS2, AL157472, ZFP36L1, ASAP3, ZNF252P, AA026388, VPS26A, AK026773, POLE4, DPP9,
CPM, ZNF440, SRSF1, GINS1, T68304, SAP30L-AS1, T58048, ELOC, RAB11FIP3, CCDC150, KLF8, NGRN, RABIF, UQCR11, PAQR6, HIC2, TNPO2, PAFAH1B1, CMTM7, ATF4, FMNL2, ALK, SERGEF, LINC00623, SPG11,
PGAP6, CMKLR1, AA526907, PDCD4, OXA1L, RAB32, FAM163B, STMN1, SCARB2, PTTG1IP, PDXK, ANTXR1, AU148086, HDAC9, AF293339, FCRL4, CSF2RB, LINC00964, N30071, AF009267, POLI, HNRNPA1P33, ZBED8L, PYM1, 214807_AT,
ETF1, GOLGA6L9, TREX1, TARS2, LOC440117, RNF4, KCNK1, SYNGR2, KIF15, AARSD1, DEPDC1, DPH3, CCL24, IFI44L, NTMT1, AURKB, RAB5IF, KIF21B, PODNL1, BC033981, LRRC59, RNF26, LOC100506470, UCHL3, HNRNPAB,
NUMBL, SLC67A2, MAP3K12, PROK2, BF477544, CD300A, 242140_AT, FBLN1, CCDC92, ODF2L, LOC100506589, ITGAL, TMEM263, SIVA1, AI052390, AK091277, SH2D3A, ADCY3, CENPA, TKFC, ASAP1, GAPDHP62, SLC25A10, AI742982, LDHC,
BF843343, NPAT, LARS1, SERTAD1, GEMIN5, PHLDA1, SNAPC4, SF3A1, TM7SF3, TRIM66, D00267, OSER1, BF512491, RIN3, H71242, CEACAM1, ARHGEF5, PSMD14, AL078636, AA496799, HLA-DMB, LGALSL, RTP4, TRIM9, PSMB7,
BC041327, KIAA1143, AK021988, RPS15A, LRATD2, AGPAT3, ATP5IF1, IFI16, NAAA, BC043229, SLC16A3, CALD1, SLC16A14, FCRLB, HSPA8, BF516341, DYNC1LI2, AL109667, 222358_X_AT, SRCIN1, ECT2, ING1, HCP5, ATP5MG, INHBC,
ZBTB7A, TLR1, IGFL2, AI810669, ISG20, PFDN4, 216380_X_AT, AI275776, C8ORF66, ASB15, USP30, SMNDC1, TMED10, BC040569, LINC00472, ALKBH3-AS1, PHF1, CHCHD10, EIF4B, NEU1, MAP3K1, ITGB1, BF510309, AFG3L1P, AA969163,
PLEKHB1, FZD1, BF525633, FAM85A, RRS1, AI535736, FNDC3B, TMEM132A, AW451624, MAD1L1, MCM7, 236170_X_AT, SRM, EEF1AKMT3, H41167, PLEKHA5, FBXL18, BE549644, BCAP29, CHRNE, PPIL1, BC009884, AUP1, 230096_AT, ANGPT2,
AI917371, CMTR1, ARHGDIA, INTS2, MED9, CBR3, USP32P2, JMY, AK026439, MRPL4, PLXNC1, KHNYN, SLC38A5, BF510392, PGM2, CCNI, TSSK6, TMED8, BC031969, AI828075, UACA, BOP1, CMC4, AI827993, ACP6,
ARVCF, R40515, LOC283045, ABCF2, RRAGC, TLR4, BE858194, ITSN2, CRISPLD2, CYB5D2, NATD1, LAPTM4A, KRIT1, UTP6, SLC50A1, ABHD2, MARCHF6, BF508288, RPL39L, IER3IP1, TTLL12, BC034625, CELF1, TIMM21, GARS1,
PARP15, TMEM268, WDR1, LOC100287911, FGFR4, MSRB2, COX6A1, GDI2, BC030088, BC015870, CKAP2L, 244250_AT, TPT1, AKR7A3, AA861608, FAP, 242413_AT, AI346891, AI681868, ARMC6, POLL, UNG, AL833255, TOP2A, IMPDH1,
ITGAE, AU147538, FOXRED1, COMMD7, ADISSP, CENPO, BLVRA, MRPL20, ZNF747, AA699970, AW183693, H2AZ2, MAGED1, ERGIC2, AL050065, IGLV1-44, MYO1C, NOTCH2, FBXO22, ATP13A1, PTP4A1, BF224430, AA085906, EWSR1, SUMO3,
SCARB1, NOL10, CAPZB, GMPPB, KMT2D, ICAM2, PRB1, PGRMC1, CLTC, NAA30, PTRH1, LINC00240, DAAM1, PEX39, NR4A1, SH2B2, AW172311, USF3, TUBA1C, TRAF2, KIF11, BG432514, AU143799, AL080160, BBX,
CABP5, PCDHGA8, DUXAP10, FTCD, CSE1L, AA448283, CACYBP, NDUFB3, OR5E1P, SLC44A5, NBR1, ACTR6, GGH, CHIC1, HLA-A, ERBB3, H2AZ1, FCGR2C, SLC39A10, IRF5, NIP7, LZTFL1, PCGF2, FUS, SCNN1B,
H72868, EEFSEC, ADAM23, 216426_AT, NAA20, POP5, AI309438, MED12L, LOC100510224, HHCM, PTPMT1, SKIC8, UBBP2, SEZ6, POLR2J3, AF086485, BSPRY, UNC13C, BF752351, KGD4, GBP4, PLK1, SDF2L1, 239795_AT, 228541_X_AT,
PPAN, SHARPIN, WDR62, CHKB-CPT1B, PEG10, PEAK1, N4BP2L2, ETV6, PRKRA, TEX9, CAMTA2, NME1, VCP, SLC25A51, C11orf96, MAP2K1, CCNK, AI435073, LCLAT1, BE551073, GABARAP, N54783, CHCHD3, PSMD4, UFD1,
TUBA4B, BE645256, MYL12A, SERPINC1, 243037_AT, AI424847, JAZF1, 242983_AT, SIDT2, CHTOP, PTTG1, TCF7L2, PLXNA1, AK093610, RCAN3, UGT1A1, ZNF211, AP3D1, POLA1, AI356405, KCNIP3, RAB11FIP4, MCPH1, AK025054, DDX39B,
NCALD, RPS11, BF513674, POLR3H, MTG2, PIGX, BC040211, LIMD1-AS1, MCRIP1, RELA, 217586_X_AT, PPHLN1, MARK4, TRPM6, TMSB10, LOC100505679, BC029452, NAT14, TNRC6B, DCTD, GTSF1, GRN, CALCOCO2, POLE3, ZNF783,
TMEM50A, TMEM126A, 243368_AT, GPR171, YWHAB, TRAF7, MAMDC2, AF085866, GMNN, ATM, PPFIBP1, AI078180, DENR, BC040836, 217416_X_AT, BE551047, ERP27, ZWINT, SCAMP2, RAD51C, KCNQ1, C11orf58, HAUS5, YY1, CDS2,
H60543, UVSSA, DNAJB5, SP1, DCAF8, GSN, CENPN, MACF1, TM9SF1, AW295341, NFE2L1, LOC100507391, ZYX, BCR, UBE2L3, SAR1B, PIGG, FKBP5, 238902_AT, AI002125, ALG2, LAMTOR3, NR3C1, PLXNA3, FASN,
DOHH, STARD10, NANS, AI669508, FNBP1, PRIM2, 217355_AT, SLC51B, HELLS, SLC3A2, HBE1, SLC25A15, CSNK1A1, AW194689, AI814116, TMA7, TMEM33, AGPS, RETN, ZNF10, CHD1L, PPP1R15A, BF055351, KRT12, HDGF,
OLA1, NUP85, AK021609, ANKRD13A, KIF18B, ARC, NOG, NHP2, DHCR24, GAS5, PITPNA-AS1, NDUFAF6, TTYH2, MTERF1, COLGALT1, NOL3, PSMC3IP, NFATC3, EIF5, CHURC1, GFM2, MARCHF2, AP2S1, PNRC1, CNDP2,
AI034192, ADAM9, AA480677, CTH, ABHD17B, R92925, GNB5, TBC1D2B, COQ3, MLLT6, TTF1, VGLL2, NUDT11, UBB, DDX10, MACO1, TIMM22, AF035290, SMYD3, AL832222, NPSR1-AS1, L23852, PRXL2A, LSM5, POC1B,
TNS1, BF511166, LOC100289361, NDC1, TRPC7, LOC100507602, DEPDC1B, AW372457, LOC654780, PBLD, SNORD50B, MCL1, DENND1B, CSAD, RNPS1, 215327_AT, RBM41, 243519_AT, CCNF, AL832872, AASS, CECR3, SLC35D4, RNF144B, ANKRA2,
AV705507, BHLHE22, 244550_AT, BCL11A, TGFBR3, URB1-DT, BF433269, AA594718, MCM8, SOS2, MTHFD2L, RAB1B, ARHGEF15, PDXDC1, SNRNP27, AK091805, NMT2, CES2, PBX1, ARMC7, DDX49, SNRNP25, 220855_AT, HDHD2, MKI67,
PCNA, AA453791, ZDHHC13, ERCC6L2-AS1, ARHGAP5, 213818_X_AT, GALNT2, SLC35F1, MMP9, NEK11, SMDT1, SPRY4, DIMT1, SELPLG, EXOSC4, MBNL3, MANBA, SPPL2A, GK, DIDO1, FMC1, ZNF76, TJP2, ASCC1, RAB39B,
MPZL3, TUBE1, AK024616, ERFE, DBP, KDM8, S100PBP, PCBP2, IL2RG, DNASE2, NUDT5, PPP2R1B, CAPS, CUL5, UCK2, AI040122, MRPS35, ANKRD31, UNC5CL, NOX1, ARHGAP18, EP300, STRN, 237580_AT, AK022462,
XPC, EIF2D, ARPC5L, MYBL2, HJURP, AL832994, AW954199, YBX3, VBP1, TOB1, DRD5, STRN3, MSH6, TRMT10C, SCML1, AI659439, PDCL, HOXC5, BE501281, AK022331, MCCC2, ABHD18, MILR1, 236628_AT, STK32C,
ZDHHC9, BFSP2, NORAD, GSDMC, TIMM23, TICRR, DHX36, APP, LOC100287689, BC013247, TMEM97, COPA, PHPT1, LOC100130360, BET1L, MGC27345, AA532718, LLPH, MAPK13, KIAA1210, AI732083, SND1-IT1, GUCY1A2, AZI2, CEP152,
LOC202781, UCN, MBP, BC022885, PKN2, POU5F1P3, UBE2E1, LOC100129722, DDX47, AI809719, BC030617, SGK2, TP53, LSM12, BC040860, AA890362, BACC1, SNHG8, SLC7A11, AF085859, EEF1A1, AK4, HDHD5, PARPBP, LCAT,
CHML, DOCK4, MEF2D, TSC22D1, LOC116437, SACK1D, SFR1, RPL7AP9, OR10A3, SLC52A3, EPG5, HMGN3, ZNF665, SCAF1, BC032030, AA167270, AI739332, BF238392, PSD3, DISP2, TRPC4AP, UTP4, NUDT1, RAB10, PTCD3,
PPCS, GOLGA8H, MAGEA1, GORASP2, AL832976, CYTH4, PGLS, ARID5B, FKBP14, KDELR3, CCDC33, BC044300, NCAPH, AK024250, AU146742, RUVBL2, SFXN4, MRPL27, HLA-C, IFNGR1, NEK7, VAC14, FRYL, SARAF, 230350_AT,
BC037921, SLF1, CNTN1, MDM4, WAC-AS1, BC020775, BC037799, EXD3, BHLHE40, TMEM43, AW298119, 239614_X_AT, 240698_S_AT, ATN1, UQCRB, DCP1A, SNRPE, FANCI, CS, 242645_AT, R63837, EIF4G2, AA478537, GID4, CAMK1D,
PTGR3, MAPRE2, AA045174, FAM193B, EPSTI1, NPAS3, CENPW, LOC494150, RPF2, UBXN6, CDC42EP3, ADCK2, RUBCN, RBBP4, CD79A, AA721252, AL049254, ITGB5, DNMT1, BC030108, KLF4, PCDHB8, VSIG10, HROB, SLC25A27,
GNPTAB, LOC100505854, 220728_AT, STAP1, GPBP1, RCOR3, UMPS, RIDA, PBK, KRTAP9-4, TSC22D2, LOC642846, T91195, FAM162A, KIF2C, TIMCC, COL4A6, 243640_X_AT, NRP2, SHOX2, UBXN11, BCL2L15, SPI1, BF110153, KIF13A,
SH2D3C, GNL3, LINC00667, HERC6, TRIM51, FAM78A, LINC00527, RTN4, TPSD1, ZFAND5, APEX1, MIR3936HG, NDUFAF2, PTPRG, VPS37C, ATP5F1D, ADI1, LOC644794, SEC62, RHBDF2, CDK14, DDAH1, EFCAB10, ARID4A, AI733194,
MEIS3, PNOC, ZNF106, AK022413, HNRNPK, STRC, KIAA1191, RAB12, PRDM1, GSAP, EXOSC3, RNF39, AK025271, HP1BP3, AK023264, BLOC1S5, CHCHD4, ACTRT2, TMEM230, ERN1, PSMB1, PKP2, THOC5, CREB3L2, AV661977,
ASPM, CKS2, 217191_X_AT, BRK1, CASP1, PCNT, WDR54, RNF32, BE535717, FAM170B, FOXO4, MIMS1, SLC1A5, CCDC141, PSMB2, SNHG7, CPS1, LOC100506802, TLK2, PITPNC1, RUFY1, OR51I2, YPEL2, LINC00312, RBM17,
BF590274, SPATA7, LOC100510678, AGO2, AU147698, GLRX2, SH3BGRL2, BC036409, BRCC3, AI342668, MACROD1, HSD17B8, RPL13AP5, GRHPR, TRAPPC6A, LOC100288656, ADCY9, AI435586, CALM2, HOOK3, HOXA11, CCPG1, IGKV3-20, MAGEA6, NEDD4L,
FLT4, TMPRSS11E, NRN1, ANXA9, BTNL8, MRTO4, GTSF1L, DRD3, 237681_AT, AI684831, LPCAT4, CDC26, BE466173, C1orf122, PDGFC, CDCP1, AW044658, SLC35E4, 236383_AT, AW850555, NOPCHAP1, LOC100129550, XRCC4, TAF9, NR1I3,
IL16, AW001186, KRTAP1-3, SCLT1, TBL1X, RTN4RL2, SEPTIN7, C19orf25, L04489, DCAF13, AF090920, SUMO4, NPFFR2, MTCH2, CNOT2, TRIP11, IRF2BPL, ANAPC1, LOC643711, ZNF580, AA648506, SYTL1, SLC4A5, 238098_AT, PARP3,
ZNF527, RPSA, AU151283, CLPB, NELFCD, RBM10, AK021576, KDSR, 242741_X_AT, MAPT-AS1, RNASEH2A, INGX, ATP8B1, CBLB, SLC19A2, BE671251, BC034312, ASB2, UQCC6, AMOTL1, HOXC10, TTC21A, LOC440894, NUDT16, RNF122,
NRBF2, KIF21A, ZBTB48, NLN, AA013222, TEAD4, ARHGAP6, PKP4, TEX2, NDUFA12, OSBPL7, TAF1D, RFWD3, TMEM229B, KRT15, ARHGAP1, HEMGN, MIIP, BG150534, ASCL1, RBM19, AW237264, SMA4, GAB4, DNLZ,
BC032028, AI569844, APOO, AF075080, SPDL1, CLDND1, SYNE3, CCDC120, PPM1K, DDX5, CCDC110, AW080999, OXSM, GSDMB, 242729_AT, CCDC34, LOC100505633, BC037893, TRMT2A, SLC10A2, AJ011601, AIG1, CPB2, MIR22HG, ATP5MK,
COX10, GLMP, SSBP3-AS1, BE856302, FEN1, SIRAL1, UBL4A, OSR2, TCL1B, INHBE, MAPK1, ALG13, BE646288, RNF144A, EML4, ALG6, AW300612, QTRT2, BC025999, MYOG, LOC645513, SLAMF7, UCHL1, AW271106, AL567118,
PLAAT4, SGK3, FNDC3A, 238854_AT, DGCR8, AK021431, VASH1, SPACA6, PLEKHO1, LOC100509683, SFI1, BBS4, CYRIB, RCBTB1, TMEM63B, FBXW12, VASH2, BCL2L1, AU145206, BF515592, PAGR1, LOC440896, P2RX6, SESN3, TRAFD1,
BC031625, ZNF503-AS1, C8orf33, LOC100286909, BC019245, SYNGR1, NPIPA1, GRAMD1C, TYK2, SLAIN2, RNF11, MICB, ZNF92, HLA-J, NFATC1, BF590917, AK024158, TNFRSF10B, SUV39H1, POLK, TAF4B, YIF1B, HSD17B14, RBPMS2, H2BC14,
234368_AT, CSGALNACT1, APBB3, NKX3-1, DENND3, PER3P1, NASP, CDIP1, OSBPL6, CLSTN3, TGFB2, DOP1B, 236713_AT, CTTN, PDCD5, LOC100129917, ZNF410, SRD5A3, RETSAT, C5orf63, EBNA1BP2, 241837_AT, AF119917, CNOT4, ZNF142,
TTC7A, PDCD7, ZNF618, CCDC88C, SDAD1, ZWILCH, RO60, QSER1, 217322_X_AT, GRWD1, MAPK1IP1L, KCNJ2, AI186173, CYP3A4, TSG101, SRXN1, SLC71A1, LOC283508, AW972351, CDCA3, PKMYT1, SH3YL1, KAT2B, MGA, STS,
PATL2, NFATC2IP, NTRK2, RBM47, CBX4, AKTIP, PHKA1, N64867, MCTS1, TBC1D20, CMSS1, COPRS, MPV17L2, KDM2B, TBC1D9, BPI, NRROS, ZNF554, SCARF2, CREB3L3, ZNF391, FRAT2, CMKLR2, WNT10A, TMEM139,
R88483, AI733222, GOLGA2, MIF, RALA, AW139113, USP4, MTHFR, RPS6KA2, CTBS, CLEC2D, AK2, TUBA1B, NONO, TRAPPC2, WRAP53, RAD18, TBC1D17, AL049782, AFTPH, H68759, TMEM50B, CFAP107, FANCG, LINC00689,
SWT1, GNL1, FAM222B, MARCHF11, KHSRP, YIPF2, SPAG5, BI547087, PRMT2IP, AI370381, NT5DC2, LOC283856, SNAI3, AA757368, PPP1R7, ZNF599, AU147104, EME2, HLCS, ZNF709, AA042983, AL833644, AA758906, ERGIC3, DEPTOR,
AW450630, ACAP1, TMOD3, EMX2OS, ZNF721, PCGF1, NOB1, CHD2, LOC100507291, CACNA1D, DUSP6, DGCR2, TMEM161B-DT, AA007596, ACSS2, NDUFA9, SRP72, LOC541471, FBXL12, NKRF, BIVM, MBLAC2, AW449589, ZBTB41, WBP11

Study: GDS3578
